MLLT6
Homo sapiens, Harmonizome dataset CM4AI KOLF21J CRISPRi Gene Perturbation Atlas

myeloid/lymphoid or mixed-lineage leukemia (trithorax homolog, Drosophila); translocated to, 6.  (NCBI Entrez Gene Database, 4302)

Set type: gene perturbation
Association: gene-gene perturbation associations by differential expression of gene A following perturbation of gene B
Measurement: gene expression by RNA-seq

Increased expression (286):
ZNF436, SCGN, SCG2, KLRK1, OR8A1, MC4R, PLIN1, CYP2E1, PDIA2, PRODH2, DGAT2L6, ZNF467, SERPINE3, RIMBP2, COLEC10, UCN, SLC6A2, IZUMO1, RS1, FAM3D, TBX20, SLC22A11, P2RY4, WEE2, NTRK2,
SLCO1B3, TMPRSS11A, FAM187B, NOTO, ASB15, TNFSF15, OR10A2, MGARP, SPNS2, SMIM5, LRRC63, TREML1, NAA11, ATOH1, RASSF6, CLEC14A, CSNK2A3, SPACA3, HAND1, SLC22A9, TDRD6, C1orf141, PTGER4, SLC15A4, CACNA1I,
OLIG1, SULT1A4, LILRB3, GABRA1, DIRAS2, FCRL5, FLI1, PECAM1, SP7, PTGFR, TRPV3, PRDM1, CSNK2A2IP, CCDC190, CABCOCO1, JAML, CRACDL, GPRASP3, TMEM275, CCDC9B, SQOR, H2BC1, CAVIN2, ELFN2, DDC,
GBP4, TERB1, CHCT1, TMEM270, SPMIP11, SPMIP9, CIMIP2A, SMIM32, PRR20G, IRF2-DT, NOTCH2NLB, LOC122526780, CFAP97D2, GNG5B, LHFPL7, CLEC20A, TEX13D, CLDN16, CAPN9, SLC12A3, C1QTNF1, PRRT4, KLRF1, TPTE, TLR6,
IL6, CCDC92, CKM, IL31RA, EDAR, GDA, KLHL33, PIWIL1, ATP2B3, MS4A13, FRG2C, TBC1D3L, SLC2A2, RDH8, DOK7, OR52E4, ARMCX5-GPRASP2, F5, GATA2, GATA6, MOV10L1, PXDC1, LGSN, PCDHA5, KCNC2,
KLF4, INHA, ADAM2, ABTB1, C11orf16, CYS1, TBXA2R, ODF1, TEKT2, KLK12, CWH43, CHST5, CXCR6, ESAM, NGB, ALAS2, IL17REL, CH25H, NIM1K, MR1, CDC20B, GPR12, KCNS1, CRYBB3, CHRNA6,
ZC3H11D, C8G, GPR142, SPATA16, SERPINB7, OTP, TM4SF19, CLEC18A, PLA2G5, SLC36A2, MSMB, MZB1, ART1, FAIM2, TSPAN19, ITGB4, ZNF703, C7orf33, INSM1, BCL2L15, CTRB1, RGS4, QRFP, PFN4, ORM2,
SLN, ITGAL, GNG8, PADI4, CLCA4, TRPM8, FAM9B, PMCH, CETP, CCDC87, CD22, RNASE9, RNASE1, FOXP3, LY6G5C, SLCO1C1, XCR1, SOST, LRRC74A, SUN3, OR13A1, GPR171, ABHD1, OR14A16, GREM1,
STEAP4, CACNG3, MMP3, CFAP57, GNAZ, PIGL, SLIT1, LIME1, CDC42EP3, GSS, SACK1E, TLR3, THAP1, SOX11, CAPN3, MARVELD1, CMTM1, DPH1, RUMY1, WSCD2, RHOV, ZBTB42, CCDC134, TMEM200B, H4C11,
TMF1, PDHB, FGFR1, ESRP2, NFIL3, FAF1, NMNAT3, MNAT1, TRAK1, PF4, LOC124904542, DLG2, UNC119, NIPSNAP3A, NAP1L2, NTN1, HNF4G, RAB6B, WDR43, FAM167A, GTPBP3, OTX2, CHSY1, DPF3, CEL,
ZNF165, SCN11A, SLC37A1, SUPT20H, RPS6KA4, C6orf132, TRPS1, PCNP, TIGD7, FAT3, KNTC1, CDHR3, ECD, USP4, SDHD, RAB11FIP4, GRIP1, DESI2, ZNF670, SH2D5, ISM1, KIAA0825, MB21D2, SLC1A1, SSX2IP,
TAGLN, ZZEF1, VMA22, SLC6A16, ALG13, DPP6, TMEM91, KRIT1, SUPT16H, ANO4, NRBP2

Decreased expression (126):
SHISA7 KCNH3 NPPC NOS3 IFI16 ALK DNAJC28 TPPP KPNA7 KRTDAP CFAP99 KCNK9 TEX101 BIN2 LRRC38 ABI3BP SLC25A20 PGBD4 GADL1 MSC LEP SPINK1 LKAAEAR1 ZNF619 EFEMP2
ZPLD1 AGBL4 BBS5 RBM44 ABCG5 ALDH3B1 CDC42BPG PCDHGA5 HOGA1 TMEM272 AGA-DT FAM107A RASD2 ETNPPL SCIMP CFAP52 LRRC47 TMEM167A CYP39A1 ICOSLG RBM18 NIPAL3 YAF2 HLA-DRB1 RSPO2
EPHA3 SLC67A1 HSD17B1 IL18 JAKMIP1 THRAP3 LRRC75A GLI4 RPL32 VIPR1 EIF4G3 KIF16B EVA1A CTIF EPB41L5 PLAGL1 ANKRD46 SDCCAG8 SNX18 MYT1 TRIL TRIM71 ARSA TMEM14B GPR34
SLA2 LRTM1 PPP1CB EIF5AL1 AK9 TMEM45A H3C12 ALS2CL SUSD5 SNX31 TM7SF2 HEY1 EFHB HMX2 PPT1 HAPLN4 ATP8B1 CUEDC2 NMU CYP46A1 ACAA1 TRIM61 ARHGEF37 ZNG1F KDM5C
SLC75A1 CALCOCO2 DSN1 PRDX6 RDM1 RPL31 KDELR1 NUDT7 TWSG1 MALSU1 ACSM6 DDT EED TBC1D13 MFAP2 RCCD1 DHX37 SLC25A32 RPS6 TPH2 ATP6V0B FUT1 MLLT6 BEX1 EVA1C
MBP
